Organism: Homo sapiens
Source: Harmonizome dataset Carcinogenome Chemical Perturbation Carcinogenicity Signatures
Set type: small molecule perturbation
Association: gene-small molecule perturbation associations by differential expression of gene following small molecule perturbation
Measurement: gene expression by L1000 assay

Increased expression (11):
CXCR4, PPARG, HBA1, IKBKE, ADGRE5, WIF1, CCNA1, CASP2, TBXA2R, LRRTM2, FABP4

Decreased expression (14):
- AKR7A2 (aldo-keto reductase family 7 member A2)
- PPP2R5E (protein phosphatase 2 regulatory subunit B'epsilon)
- ZDHHC6 (zDHHC palmitoyltransferase 6)
- ARID4B (AT-rich interaction domain 4B)
- BASP1 (brain abundant membrane attached signal protein 1)
- GDF15 (growth differentiation factor 15)
- AKR7A3 (aldo-keto reductase family 7 member A3)
- MSMO1 (methylsterol monooxygenase 1)
- ALDOC (aldolase, fructose-bisphosphate C)
- PIK3C2B (phosphatidylinositol-4-phosphate 3-kinase catalytic subunit type 2 beta)
- HMGCS1 (3-hydroxy-3-methylglutaryl-CoA synthase 1)
- TRIB3 (tribbles pseudokinase 3)
- KIAA0232 (KIAA0232)
- RAI14 (retinoic acid induced 14)

Gene list: CRCGN016_MCF10A.WT.HP_24H:C15
dieldrin 11.39 um perturbation at 24 h in MCF10A.WT.HP (Carcinogenome)
